# PPP6R3

Organism: Homo sapiens
Source: CM4AI KOLF21J CRISPRi Gene Perturbation Atlas, Harmonizome

Up-regulated genes (240):
ACADSB NAPSA FGF10 NTRK1 GRHL3 PATE4 NET1 TMEM229A PARP3 GZMM GPR149 SLC6A1 TMIGD1 RSPH10B2 DCAF17 SLC22A9 MYL7 ZNF98 FSTL3 MUC20 A3GALT2 NPY5R AQP11 CRX MRPL49
OR10AG1 H4C1 RAPSN TCIRG1 MYOC C1D GSTT4 COMMD4 AMH CITED1 GALNT18 MTUS2 SLC6A2 LTB PGBDF GDF7 SDR42E2 PMP2 PLB1 BAHCC1 PIRT COL11A2 ACSM5 ACP7 SCRT2
RNF175 DAND5 RPS27 OR52N2 NDUFS2 CD27 OR7A17 PLAAT2 ANKLE1 SLC17A8 LINC02798 SP100 HHIPL2 AGK MAB21L2 CPHXL2 SCN10A CDHR4 CHRDL2 CLDN2 CDH17 STYK1 GRPEL2 C1QTNF2 SYT15
KCNA1 ZC3H12D SLC7A4 C17orf114 SLC11A1 PTGS1 ERFE TCF19 ANKRD53 CEBPD GATA1 DNAAF19 BAZ2A B4GALNT2 RHBDL1 DLG1 ORM2 AZGP1 AFF4 CD200R1L MRPL30 EIF5B ADAM33 HLA-G IQGAP1
MSMP TBC1D10C MAPK9 LY96 GREP1 BHMT SPTBN5 OSTN NPFFR1 LRRC24 ADGRG1 NFIA C3orf49 MS4A6E FRG2C PARP10 SELP MT1M NNMT CSTL1 FCN3 APOL3 LTB4R PDZD9 GOLPH3
CPA2 FOXD1 ATP2B3 GAD1 C11orf87 EVI2A STRBP ENTPD3 RIIAD1 COA3 EEF2KMT SCGB1A1 MAMLD1 SLC30A2 C19orf73 SCFD2 VPS13A NPM2 ACKR1 CYP2D6 TMEM163 GOLGA8H SPDYA FRMD8 SHD
SEMA6D MRC1 PIAS4 ELAPOR1 PLIN1 AKR1C1 ATP13A5 NMRK2 LHX1 CIMIP2A IL32 CYTIP FIMP1 TPK1 TTLL2 SPI1 ZBTB7C PRKCH PTGDR2 KLK7 KLK4 MYLK2 ANKRD33 TMEM179 HBA2
AMER3 ZNF492 PTGDS SLC26A7 BCLAF1 NMNAT1 NARS1 SPMIP3 SLITRK3 CCDC92B BPIFC WFDC1 CARD18 TSHZ2 CA7 BIN2 CYP3A5 NLRP3 ZMYM2 IL17D LYLDT1 MTURN LECT2 PLEK2 ROGDI
SUSD2 LGALS14 TTC29 UTS2B CNTNAP4 NR4A3 CEBPA SPAG6 ANXA5 HKDC1 IQGAP2 ZNF385D IL1R1 TBC1D28 PRAP1 TMPRSS11A OTUD1 ERVFRD-1 C8orf89 ZACN PSPN MUSTN1 TNNI3K YTHDF3 CD96
AIFM3 CLCF1 PIAS1 PEAR1 GPD1 IST1 TNR DDX39A ZC3HAV1 IL33 ADAMDEC1 SCN3A CLIP1 FAM167B JAKMIP1
